C-Maf-Dependent Tregs Peyer Patches GSE102491 1
Mus musculus, Enrichr library RNAseq Automatic GEO Signatures Mouse

Study: GSE102491
Set type: genes differentially expressed between conditions of a GEO RNA-seq study

Up-regulated or higher (250):
2900026A02Rik, 9930111J21Rik1, Abcb1a, Abcg3, Acsbg1, Actn2, Acvrl1, Adam15, Adcy7, Adgre5, Adk, Afp, Ak8, Akap19, Ankrd39, Apol7b, Apol7e, Apol9a, Apol9b, Art4, Atp10b, Atp6-ps, Atp6v0d2, Atp8a2, AW822252,
Axl, B4galnt1, BC094916, Bcl2, Btbd16, Btbd8, C2cd2, Ca12, Ca2, Calhm2, Card6, Casp3, Ccdc136, Ccl1, Ccsap, Cd101, Cd160, Cd200r1, Cd200r4, Cd48, Cd5, Cd52, Cd7, Cd81, Cd82,
Cd96, Cdc42ep2, Cdca7l, Ceacam20, Cep250, Ces2d-ps, CH25-588N10.2, Chad, Chdh, Chst12, Cib2, Clgn, Cln3, Cnksr3, Col5a3, Cracd, Crebl2, Csf1, Cst7, Ctla2a, Ctla2b, Cxcr3, Cybb, Dnaaf5, Dtx1,
Duoxa2, Efhd2, Elovl6, Epsti1, Etfbkmt, Faah, Fam120b, Fam151a, Fam78a, Fasl, Fbxl21, Fbxo41, Fgf16, Fgfr1, Fgr, Foxred2, Gbp2, Gbp6, Gbp7, Gbp8, Gcnt1, Ggta1, Gimap7, GM11518, Gm12250,
Gm15429, Gm17764, Gm18180, Gm26571, Gm26920, Gm28661, Gm5541, Gm5587, Gm6483, Gm6829, Gm8891, Gm8924, Gm9903, Gpr34, Gpr4, Gpr68, Gsn, Gstt2, Gucy1b1, Gucy2g, Gvin-ps6, H2ac11, H2aj, Hapln1, Hc,
Heatr5a, Hectd2, Heyl, Hps6, Ifi206, Ifi209, Ifi213, Ifi27l2a, Ifih1, Ifit1bl1, Igflr1, Igha, Ikzf4, Il17rb, Irf3, Irf9, Irgq, Itgae, Klhl42, Klrb1c, Kntc1, Lclat1, Lep, Lgalsl, Lrrk2,
Lxn, Mb21d2, Mctp2, Pfn2, Ms4a4b, Ms4a6b, Ms4a6c, Mthfd2, Naip5, Nanp, Nkg7, Nlrc5, Nos1, Nrgn, Nrn1, Nrp1, Oas3, Padi2, Pcyt1b, Pdcd1lg2, Pdcd4, Pglyrp1, Pglyrp2, Pkdcc, Pla2g3,
Plscr1, Pnkd, Ppm1m, Prag1, Psmb9, Ptpn9, Pygl, Rab11fip2, Rab6b, Rcn1, Resf1, Rhod, Rpl17-ps5, Rpl18a, Rpl23a, Rpl37, Rps15a, Rps18, Rps19, Rps23, Rps7, Rras2, Runx2, Runx3, Rwdd2a,
Serpinb6b, Sft2d1rt, Sh3bgrl, Sinhcaf, Sla2, Slamf7, Slc12a7, Slc2a3, Slc39a6, Slc7a10, Slfn8, Smim10l2a, Snx31, Sp110, Spata6, Speer1a, Speer1b, Speer1d, Speer1h, Speer1j, Srgap3, St14, St8sia6, Surf1, Swap70,
Tet1, Tmem243, Tmem273, Tmem63a, Tmsb10, Tnfaip8l2, Tnfsf10, Tnfsf13b, Tor4a, Trat1, Trgc4, Tspan31, Ttc7, Txnip, U2af1l4, Ubxn11, Usp20, Vnn1, Zbtb38, Zbtb7b, Zcchc18, Zfp612, Zfp773, Zfp783, Zfp862-ps

Down-regulated or lower (250):
Lrrn4 Mmp9 Ubl3 Arl5a Sec14l1 Il23r Cpne7 Gal Bcl6 Insig1 Itgb8 Cyfip1 Spry1 Gm21596 Pou2af1 Ackr3 Cerk Ppp1r15a Fosb Naa10 Lag3 Ang Atp1a3 Sh3rf1 Samd11
Kctd12 Selenop Crmp1 Sntg2 Dusp5 Marcks Gja1 Npy Plekhg3 Snx9 Sntb1 Ctsb Cdk6 Slc16a3 Cxcr5 Bcl3 Rbm24 Ccr2 Rab11a Tspan5 Ppm1d Atp1b1 Exoc2 Ehd3 Prdm1
Ccdc88a Rorc Ddx3x Fbxw11 Grhl1 Ulk1 Rnase4 Cyp26b1 Zeb2 Ccr1 Matk Gm12226 Stab1 Ccl20 Vdr Timd5 Mstn Ntn1 Igf1r Flna Rps3a2 Ltbp4 Sccpdh Fcmr Tgif1
Slc37a2 Rheb Fam20a Irak3 Adam8 Myo1f Ipmk Epcip Gm527 Nckap5 Pdcd1 Pnpla8 Maf Jak2 Spata13 Dnase1l3 Rara Ugcg Ube2e3 Sack1g Timp2 Gprc5a Cfap43 Dmwd Tox2
Bcl2a1b Vsir Pim2 Rnaset2b Mafg Tjp3 Nt5e Tasp1 Skil Snx2 Tubb2a Chd7 Acsl3 Lgmn Col16a1 Ahnak Plekho1 Tmcc3 Fosl2 Abtb2 Spock2 Tigit Gbp2b B4galnt4 Slc9a9
Ccr5 Gm16304 Tbc1d4 Fam234a Zdhhc2 Eea1 Dppa1 Sertad1 Gbp11 Ivns1abp Med15 Man1c1 C3 Plxnd1 Slc43a1 Matn2 Ddit4 Npnt Epdr1 Ncmap Egr2 Nxpe2 Sbf2 Pck1 Hpcal1
Prg4 Ets2 Fgf18 Nfkbiz Zbtb10 Itm2b Arl5c Fos Marcksl1 Cux1 Zap70 Klrb1f Gpr155 GM20388 Gm43302 Maff Lamp2 Palld Ntrk3 Ctsl Il21 Angptl2 Stk39 Abcc5 Arnt2
Coq8a Gm6728 Stx11 Lztfl1 Cdkn1a Gbp10 Ica1l Hif1a RP23-220F20.2 Smox Frat2 Pik3c2a Pitpnc1 Slamf1 Asb2 Slc26a11 Il1rn Il10 Ednrb Sh2d1a Mmd Cebpb Dipk2a Nr4a3 Anxa2
Por Srgn Csrnp1 Ctla4 Coro2b Cdkn2c Pard6g Tph1 Ccnyl1 Sla H2-Q2 Podnl1 Gpcpd1 Nfic Adrb2 Glcci1 Cemip2 Grn Arc Malt1 Pde4b Phactr2 Bmp1 Gm9517 Slc16a10
Ascl2 Raf1 Hlf Lnx2 Ccr9 Cxcr6 Ston2 Ssr1 Reep1 St6gal1 Sqor Ifngr2 Mturn Nr4a1 Daw1 Glrx Tmc3 Nab1 Mapre2 Slc16a6 Nav2 Nfkbid Gm12350 Renbp Sdc4
